Set: BRD-K97764662_341607_VCAP_24.0_h_10.0_um
Species: Homo sapiens
Database: Harmonizome dataset LINCS L1000 CMAP Signatures of Differentially Expressed Genes for Small Molecules
Set type: small molecule perturbation
Association: gene-small molecule associations by differential expression of gene following small molecule perturbation
Measurement: gene expression by L1000 assay

Increased expression (9):
1060P11.3, DDC, EPAS1, GAS6, H2BC8, IGFBP3, NSDHL, PCK2, PEG3

Decreased expression (5):
- DLD (dihydrolipoamide dehydrogenase)
- HPRT1 (hypoxanthine phosphoribosyltransferase 1)
- TOP2A (DNA topoisomerase II alpha)
- TYMS (thymidylate synthetase)
- UAP1 (UDP-N-acetylglucosamine pyrophosphorylase 1)
